# 8-azaguanine-7444

Organism: Homo sapiens
Source: Harmonizome dataset CMAP Signatures of Differentially Expressed Genes for Small Molecules
Set type: small molecule perturbation
Association: gene-small molecule associations by differential expression of gene following small molecule perturbation
Measurement: gene expression by microarray

Increased expression (97):
KATNB1 MS4A6A CTDSPL TAP2 TMPRSS6 PTCRA LPIN1 NUDT18 TNFRSF8 GNG4 SMARCA2 CROCC H3C7 COL4A1 OPRL1 MTHFR NDUFB8 RND2 SMAD1 TCP10L3 MTSS2 ITPR3 GNB1L MAGI2 RUNX1
ACTL8 SPRY1 NR4A1 DBP VN1R1 KCNMB1 CR1 CPNE7 ZNF516 TIMELESS POM121L2 MXD4 PLA2G6 MAP4 CDHR2 TCP10L SPINK5 KPTN TRIM29 MYL4 PRKG2 IPO9 HGD AKR1C2 PDCD6
IQCK IL1A XDH PIN4 ZNF79 ELP6 SPN USF2 USP27X MAP2K6 KANSL1L PORCN OAS3 GJA9 CCDC40 GPR4 GPR137 RAB3A CLMN PDE4B HYI BCAT2 CD53 PDE4C BGN
ZNF428 NMT2 CAPG S100A9 CACNB1 TTC38 TBX6 FASTKD2 ALS2CL GPC3 CHRNB2 AGAP2 KDM8 DNM1 ADAM22 STAT5B CFAP410 VPS13D DNAJC4 GRTP1 WNT2B TCP11L1

Decreased expression (99):
- ABCB7 (ATP binding cassette subfamily B member 7)
- ABHD18 (abhydrolase domain containing 18)
- ACTR8 (actin related protein 8)
- ADAM15 (ADAM metallopeptidase domain 15)
- AMDHD2 (amidohydrolase domain containing 2)
- ANKRA2 (ankyrin repeat family A member 2)
- ANKRD28 (ankyrin repeat domain 28)
- ANKZF1 (ankyrin repeat and zinc finger peptidyl tRNA hydrolase 1)
- ASB9 (ankyrin repeat and SOCS box containing 9)
- ATAD5 (ATPase family AAA domain containing 5)
- BCCIP (BRCA2 and CDKN1A interacting protein)
- BCKDHA (branched chain keto acid dehydrogenase E1 subunit alpha)
- BIK (BCL2 interacting killer)
- BRIP1 (BRCA1 interacting DNA helicase 1)
- BTF3P12 (basic transcription factor 3 pseudogene 12)
- C11orf68 (chromosome 11 open reading frame 68)
- C1orf115 (chromosome 1 open reading frame 115)
- CDK9 (cyclin dependent kinase 9)
- CIAO3 (cytosolic iron-sulfur assembly component 3)
- DDIT3 (DNA damage inducible transcript 3)
- DMTF1 (cyclin D binding myb like transcription factor 1)
- DNAJC12 (DnaJ heat shock protein family (Hsp40) member C12)
- DTWD1 (DTW motif tRNA-uridine aminocarboxypropyltransferase 1)
- DYNC2H1 (dynein cytoplasmic 2 heavy chain 1)
- DYNC2I1 (dynein 2 intermediate chain 1)
- EIF2S3 (eukaryotic translation initiation factor 2 subunit gamma)
- EPHX1 (epoxide hydrolase 1)
- EXOC5 (exocyst complex component 5)
- FAM117A (family with sequence similarity 117 member A)
- FCHSD2 (FCH and double SH3 domains 2)
- FLVCR2 (FLVCR choline and putative heme transporter 2)
- GABPA (GA binding protein transcription factor subunit alpha)
- GALK1 (galactokinase 1)
- GTF2I (general transcription factor IIi)
- HCFC2 (host cell factor C2)
- HP1BP3 (heterochromatin protein 1 binding protein 3)
- HSD17B8 (hydroxysteroid 17-beta dehydrogenase 8)
- IFT81 (intraflagellar transport 81)
- INF2 (inverted formin 2)
- IRF2 (interferon regulatory factor 2)
- IRX4 (iroquois homeobox 4)
- ITGA2 (integrin subunit alpha 2)
- KATNBL1 (katanin regulatory subunit B1 like 1)
- KIZ (kizuna centrosomal protein)
- LCP1 (lymphocyte cytosolic protein 1)
- LGALS3BP (galectin 3 binding protein)
- LOC202181
- MANEA (mannosidase endo-alpha)
- MAPKBP1 (mitogen-activated protein kinase binding protein 1)
- MBTPS2 (membrane bound transcription factor peptidase, site 2)
- MINDY1 (MINDY lysine 48 deubiquitinase 1)
- MKLN1 (muskelin 1)
- MTMR11 (myotubularin related protein 11)
- NAP1L4 (nucleosome assembly protein 1 like 4)
- NCAM2 (neural cell adhesion molecule 2)
- NDST2 (N-deacetylase and N-sulfotransferase 2)
- NOTCH1 (notch receptor 1)
- NT5C (5', 3'-nucleotidase, cytosolic)
- NUP42 (nucleoporin 42)
- OSGEP (O-sialoglycoprotein endopeptidase)
- PAQR3 (progestin and adipoQ receptor family member 3)
- PIGT (phosphatidylinositol glycan anchor biosynthesis class T)
- PIGZ (phosphatidylinositol glycan anchor biosynthesis class Z (Gwada blood group))
- PIKFYVE (phosphoinositide kinase, FYVE-type zinc finger containing)
- PLCG2 (phospholipase C gamma 2)
- PLEKHO1 (pleckstrin homology domain containing O1)
- POLR2J2 (RNA polymerase II subunit J2)
- POMZP3 (POM121 and ZP3 fusion)
- PPL (periplakin)
- PRMT7 (protein arginine methyltransferase 7)
- PRRG1 (proline rich and Gla domain 1)
- PYCR3 (pyrroline-5-carboxylate reductase 3)
- RAB17 (RAB17, member RAS oncogene family)
- RCBTB1 (RCC1 and BTB domain containing protein 1)
- RCL1 (RNA terminal phosphate cyclase like 1)
- RPL23AP32 (ribosomal protein L23a pseudogene 32)
- RPUSD2 (RNA pseudouridine synthase domain containing 2)
- SAV1 (salvador family WW domain containing protein 1)
- SIGMAR1 (sigma receptor chaperone 1)
- SLC20A2 (solute carrier family 20 member 2)
- SLC25A40 (solute carrier family 25 member 40)
- SLC35F5 (solute carrier family 35 member F5)
- SLC36A1 (solute carrier family 36 member 1)
- SLC9A1 (solute carrier family 9 member A1)
- SMG9 (SMG9 nonsense mediated mRNA decay factor)
- SNIP1 (Smad nuclear interacting protein 1)
- SPIDR (scaffold protein involved in DNA repair)
- TANC2 (tetratricopeptide repeat, ankyrin repeat and coiled-coil containing 2)
- TBC1D31 (TBC1 domain family member 31)
- TRAPPC13 (trafficking protein particle complex subunit 13)
- TRAPPC14 (trafficking protein particle complex subunit 14)
- TRMT2A (tRNA methyltransferase 2A)
- VPS8 (VPS8 subunit of CORVET complex)
- WDR44 (WD repeat domain 44)
- WDR7 (WD repeat domain 7)
- XAB2 (XPA binding protein 2)
- XPC (XPC complex subunit, DNA damage recognition and repair factor)
- ZNF273 (zinc finger protein 273)
- ZNF480 (zinc finger protein 480)
